Atac-Seq Vivo Immune Zika GSE123541 3
Homo sapiens, Enrichr library RNAseq Automatic GEO Signatures Human

Study: GSE123541
Set type: genes differentially expressed between conditions of a GEO RNA-seq study

Up-regulated or higher (250):
KLHDC4, PRKACB, IL32, PTPN7, TSEN54, XCL2, KIR2DL3, ERBB2, PPP3CC, TTC38, IL24, FMNL3, ABI3, PRR5L, MAF, JAKMIP2, PVRIG, SPTBN1, TNFRSF25, EOMES, ARPC5L, F2R, USP11, PLA2G6, IL2RB,
LAT, DENND2D, IL12RB1, PDZD4, NCR1, BIN1, RP11-705C15.2, STK17A, TNIK, CFAP97, PRSS30P, KLRD1, ZNF91, LIME1, TRAF5, CYFIP2, MLLT6, LTBP3, USP28, SLC38A1, CD320, JADE2, MAPRE2, GNLY, HBA1,
PRF1, H1-4, SLAMF6, GOLGA8N, TFDP2, DMWD, LLGL2, C1orf21, PTGDR, RUNX3, TRDC, NAA40, ITM2A, SKAP1, RGS3, TLE1, SH2D2A, PTGDS, SYNE1, UAP1, YPEL1, NFATC3, TNFRSF4, EVL, ADRB2,
PTPRCAP, GOLGA8B, CCND2, APOBEC3G, POFUT4, OPTN, ETS1, C19orf12, CCL4, MMP23B, CHST2, RINL, KLRC4-KLRK1, TNRC6C, NLRC3, SYTL2, GZMH, KIFC3, TRBC2, NCR3, LBH, ABCB1, AKR1C3, SYNE2, APMAP,
PLEKHG3, KLRG1, SLAMF7, SLFN12L, CD3E, ANKRD36B, AGK, DIP2A, ABCA2, AUTS2, CTSW, SLC2A1, H1-3, ADAMTS10, ANKRD36C, SBK1, C12orf75, GNG2, SYT11, KIR2DL1, CLEC2D, CDK17, CEP78, TGFBR3, SH2D1A,
IL21R, CHST12, FGFBP2, CD247, TMIGD2, SEPTIN11, CD69, CMC1, CCL5, ACOT7, TNFRSF18, CD7, GATA3, SPN, FCRL6, STOM, STAT4, GFOD1, SLCO4C1, SSBP3, MAGED1, NKG7, MLC1, LAIR2, PTPN4,
IL2RG, TSPOAP1, RP11-277P12.6, APBB1, FKBP11, KIR2DS4, PLEKHA1, CD96, TRBC1, HENMT1, KLRK1, MCTP2, SAMD3, DDIT4, SEPTIN6, LGALS9B, PRDM1, TBC1D10C, PYHIN1, XCL1, PILRB, MATK, TLE5, SIDT1, PRSS23,
RAB37, TKTL1, TPST2, RASGRP1, BTN3A2, CDC25B, RHOF, GZMA, NHERF1, PATL2, CD2, MCM3, ITK, ULK3, CLIC3, KLRB1, KAT6B, RAB29, AXIN1, ADA, TSTD1, PLAAT4, GZMB, CD226, ABHD17A,
ZFYVE28, ISG20, CPLANE1, NPRL2, GK5, ADGRG1, MIB2, ARL4C, RAMP1, POGLUT3, TXK, FCMR, GNPTAB, PAFAH2, NFATC2, LCK, KIR3DL2, GLCCI1, CD6, CD8A, ZFPM1, CXXC5, TESPA1, SEPTIN1, NCAM1,
SLFN13, RP4-742C19.12, CST7, S1PR5, FCGR3A, SLC4A4, PLEKHF1, ANKRD36, CARINH, SPON2, PRKCH, RORA, STK26, HOPX, PRR5, OFD1, ADGRG5, PAM, RNF125, RALGDS, ZAP70, HMOX2, IKZF3, SH2D1B, FBXO44

Down-regulated or lower (250):
ACSL1, ACTN1, ADA2, ADAMTSL4, AIF1, ALDH3B1, ALOX5, ANPEP, ANXA5, AP1S2, APLP2, ASAH1, ASAP1, ATP6V1A, ATP6V1B2, BACH1, BCL6, BLVRA, BLVRB, BMP2K, BNIP3L, BST1, C3AR1, C9orf72, CAMK1,
CAMKK2, CAPG, CARD9, CASP1, CCDC88A, CCR1, CD14, CD300E, CD302, CD36, CD4, CD55, CD68, CD86, CD93, CEBPA, CFD, CFP, CHST15, CLEC12A, CLEC7A, CORO1C, COTL1, CPPED1, CPVL,
CREG1, CRTAP, CSF1R, CSF3R, CST3, CTBS, CTD-2192J16.22, CTSA, CTSB, CTSH, CTSS, CYBB, CYFIP1, DAPP1, DENND5A, DMXL2, DOK3, DPYSL2, DSE, DUSP6, EMILIN2, ETS2, ETV6, FCGR2A, FCGRT,
FCN1, FGD2, FGL2, FKBP1A, FOS, FPR1, FUCA2, GAA, GAPT, GAS7, GASK1B, GCA, GLUL, GM2A, GNAQ, GPX1, GRINA, GRK3, GRN, HCK, HEXB, HHEX, HK3, HLA-DMA, HLA-DMB,
HLA-DRA, HLA-DRB3, HRH2, HVCN1, IDH1, IFI30, IFNGR1, IFNGR2, IGSF6, IL17RA, IL6R, IL6ST, IRAK3, IRF5, JAML, KCTD12, KDM1B, KIAA0930, KLF4, LGALS3, LILRA1, LILRA2, LILRA6, LILRB1, LILRB2,
LILRB3, LPCAT2, LRP1, LRRC25, LRRK2, LST1, LTA4H, LYZ, MAN2B1, MANBA, MARCHF1, MBOAT7, MCTP1, MEF2A, MEF2C, MEGF9, MFSD1, MNDA, MPEG1, MPP1, MS4A6A, MS4A7, MSRB1, MYADM, NAGA,
NAGK, NAIP, NAPSB, NCF1, NCF2, NFAM1, NFIC, NIBAN2, NOD2, NPC2, NPL, NUDT16, OGFRL1, PECAM1, PELI1, PGD, PILRA, PLBD1, PLEKHO1, PLP2, PLPPR2, PLXDC2, PLXNB2, PLXNC1, POU2F2,
PPT1, PRAM1, PRDX1, PRKCD, PSAP, PTAFR, PYGL, RAB31, RAB3D, RARA, RASGRP4, RASSF2, RBPJ, RCOR1, RELT, RGS10, RGS2, RNASET2, RNF130, ROGDI, RP2, RTN3, RXRA, S100A10, S100A8,
S100A9, SAT1, SCARB2, SCO2, SCPEP1, SDCBP, SECTM1, SERPINA1, SESTD1, SIRPA, SIRPB1, SKAP2, SLC11A1, SLC2A6, SLC43A3, SLC7A7, SNN, SNX10, SNX2, SOX4, SPI1, SQOR, STX3, SULF2, TALDO1,
TBC1D2, TGFBI, TIAM1, TIMP2, TKT, TLE3, TLR2, TLR4, TMEM167A, TMEM170B, TNFAIP2, TNFRSF10B, TNFSF10, TNFSF13B, TOM1, TPCN1, TTC7A, UBE2D1, UNC93B1, VCAN, VIM, VMP1, WARS1, ZNF385A, ZNF467
